H3K18Ac H3K18Cr Raw 264 GSE63889 1
Mus musculus, Enrichr library RNAseq Automatic GEO Signatures Mouse

Study: GSE63889
Set type: genes differentially expressed between conditions of a GEO RNA-seq study

Up-regulated or higher (250):
Rpl29-ps2, Gm11989, RP23-356C18.1, Gm7808, Gm11658, RP23-238J3.1, Fgl1, Gm5070, Gm13493, Gm4997, Gm9523, Gm5384, C1qc, Gm6104, Cfp, Gm7069, Gm5528, Rpl10-ps2, Pgk1-rs7, Acta1, Gm9234, Gm5257, Gm8832, Grip2, Gm7611,
Rpl19-ps12, Gm8145, Gm4342, Gm5093, Gm10481, Gm3940, RP23-145I16.3, H2ac19, Gm8343, Gm4804, Gm12508, Gm12420, Itpa-ps3, Gm6123, Gm5318, Gm7502, Gm5135, Hpca, Rpl18-ps2, Gm9728, Hmgb1-ps7, Gm6283, Gm8661, Rplp1rt, Gm13777,
Gm9242, Gm7985, Gm43247, Gm17799, Gm3671, Gm13461, Gm8880, Gm11225, Gm12428, Gm12461, Gm15766, Zfp784, Rpl31-ps22, Gm6793, Gm9120, Ndst1, Bclaf1, Ap3m1-ps, Gm17669, Rps8-ps1, Gm17450, Gm13215, 1700073E17Rik, Stab1, Gm12445,
Gm8492, Gm16071, Gm9719, Samd11, Urm1, Gm5777, Gm8565, Cadm1, Gm7803, RP24-447D19.4, Gm11877, Gm10108, Gm12186, Gm18959, Gm13326, Gm5297, Gm15621, Gm8807, Gm13034, Gm11517, Hmgb1-rs17, Gm2810, Gm5278, Cdh3, Gm5308,
Gm5124, Gm16148, Acnat1, Gm2076, Gm7048, Gm10146, Tnni2, Cdh11, Gm5558, Cmah, Gm12020, Ftl2-ps, Erdr1x, Gm9294, Gm6506, Gm9252, Slc17a8, Ctsd, Gm17764, Gm37108, Gm15846, Gm12961, Cdk2ap1rt, Gm17909, Clca3a2,
Ybx1-ps2, Col14a1, Gm5459, Rplp0-ps1, Gm13423, Rpl15-ps2, Gm7820, Gm11875, Gm12749, Gm36985, Anxa3, Igf1, Rps27a-ps2, Gm14537, Gm7890, Gm9568, Gm12691, Gm17970, Gm13498, Gm5702, Grin2b, Gm11410, Gm19566, RP23-221P20.2, Gapdh-ps15,
Gm15580, Gm11524, C4bp, Tmed2b, Gm6576, RP24-83E15.4, Gm14270, Gm5446, Gm16436, Calb1, Gm5857, Gm5177, Gm4761, Gm7670, Gm8741, Rgs2, Pabpc6, Cdv3-ps, Gm12986, Gm13331, Gm14263, Rpl27-ps2, Rpl9-ps7, Gm10182, Gm43191,
Gm6443, Gm13622, Gm14046, Gm13679, Gm6342, Gm14853, Rpsa-ps9, Gm12537, Rpl7a-ps3, Lonrf3, Pabpc1, Gm15836, Hspd1, Hmgn2, Gm12842, Gm4925, Prr15, Gm7497, Cst3, Gm17137, Fth1-ps, Gm10110, Gm13624, Gm10051, Gm5637,
Gm10163, Gm6062, Gm14933, Gm18859, Gm6451, Gm12618, Gm7047, Gm4294, Ftl1, Ptbp1, Gm9274, Gm5931, Gm9097, E030024N20Rik, Gm5303, Gm15603, Gm15682, Hcfc1, Gm14098, Gm8213, Gm16519, Gm5873, G6pd2, Gm8225, Gm4968,
Rpl17-ps4, Ftl1-ps1, Gm12760, Asph, Fam20c, Ighm, Fasn, Gm9143, Gvin1, Gm6501, Gm6828, Rpl21-ps15, Gm5371, RP23-115C10.2, Gm12229, Gm7091, Hrh2, Gm5269, Gm12987, Gm8097, Gm16060, Gm9800, Gm16415, Gm6425, Gm13140

Down-regulated or lower (250):
Bex3, Copz2, Hap1, Gucy2g, Glipr2, Pafah1b3, Gm14586, H2-T24, Cyb561, Gm9755, Rasgrp4, Ankrd35, Klc3, Lrp4, Parp3, Gli1, Rhd, Gfap, Caskin2, H2ac18, Cbr2, Ckap4, Celf4, Etv4, Lrrc42,
Pcsk9, Ltbp4, Dnm1, Rsph1, Prnp, Cavin1, Ube2e2, Npr1, Gm12185, Sbk2, Col23a1, Myh3, Thbs3, Eno2, Fah, Gsta4, S100a8, Gm13232, Castor1, Tmem150b, Cd63, BC035947, Tnxb, Dnase1l3, Gipc2,
Mgarp, Clec10a, Akr1b8, Armcx2, Ceacam19, Me1, Hsh2d, Xrcc5, Galm, Kctd17, Stard10, Cd300ld, Gm20458, Ust, Mapk13, Tanc2, Rab13, Syt7, Pde2a, Ggt7, Dgka, Ctsf, Nccrp1, Haao, Cox4i2,
Rnf128, Tesc, Mfge8, Epor, Cacng8, Zfp940, H3f5, Nlgn2, Mmp17, Ifi27l2a, Clca2, Laptm4b, Septin5, Epha1, H2-Oa, Pcdha8, Ecscr, Klk8, Ptgr1, Col18a1, Pygl, Vsig8, Gm42776, Plaat3, Hebp1,
Stac2, Phospho1, Cmbl, S100a5, Slc39a8, Ephx1, Ccdc194, Septin3, Jcad, Gm21742, Smc1b, Serinc2, Cib2, Gchfr, Pfn2, Esx1, Hsd11b2, Cyfip2, Slc2a13, Synpo2, Zfp972, Vamp5, Dtx3, Anxa6, Slamf9,
Nxnl1, H2bc24, Eomes, Ptgds, Selenbp1, Pcdhb17, Eng, Gm11914, Adamtsl5, Bst1, Fbxo2, Mkx, Cebpe, Lamb2, Erfe, Abhd3, Osbpl10, Kif19a, Epsti1, Tmod2, Syne2, Arhgef25, Ntrk1, Accsl, Cbs,
Tspan13, Chrnb4, Hebp2, Sparc, Sat2, Flt4, Tm9sf5, Magi1, Tuba1a, Lin7b, Ntn1, Atp9a, Ttc9, Fkbp11, Rabgap1l, Hpse2, Cd109, Usp44, Cyp4f18, Ache, Ptpru, Gng10, Hsd17b14, P3h2, Defb42,
Cd300ld3, Rab25, Tmsb10, AC132444.5, Arhgdig, Tmem38a, H2-Ob, Glis2, Kdelr3, Nrbp2, Sptb, Elapor2, Pltp, Cd1d1, Dnajc12, Serpinb7, Gja1, Dhrs1, Ggh, Hoxc5, Rps15a-ps7, Pbx1, Nrtn, H2-Ab1, Tie1,
Rps12-ps16, Gm6736, P4ha2, Itgb4, Tcn2, Pla2g4f, Adgrg1, Gm7308, Gm14267, Akr1b1, Acot4, Chd3, Cacnb3, 1700003F12Rik, Gstm1, Nudt17, Gm12057, Mapre3, Prss16, Septin1, Bdh2, C1qtnf1, Mcub, Gm13370, Ccr4,
Rorc, Bmp1, Zfp287, Chrm4, Echdc2, 4930526A20Rik, Sdsl, Igsf23, Rell1, Slc4a8, Nt5c3b, Gm10240, Grin1, H2-T22, S100a6, Cds1, Gm13285, Mycbpap, Acbd4, Des, Selenop, Epas1, Sec14l2, Drc10, Nuak1
